# TGFB3 Palatal shelves E14.5 GSE45568

Organism: Mus musculus
Source: Enrichr library RNA-Seq Disease Gene and Drug Signatures from GEO
Set type: genes differentially expressed between conditions of a GEO RNA-seq study
Resource: http://www.ncbi.nlm.nih.gov/geo/

Up-regulated or higher (496):
GM11518 mt-Nd2 Galm Tle5 Zmynd8 Insm1 Epb41 Eif1 Apbb1 Calm1 Ywhag Rps9 Pdgfrb Top2b Ptp4a1 Add2 Ttc3 Ncoa1 Adam19 Rpl6 Eef1a1 Bcl11b Col3a1 Prrc2a Kif3c
Dclk1 Cdh5 Ppp2r1a Rpl3 Aldoa Nsg1 Gnai2 Sf3b2 Add1 Ina Hnrnpk Ralgds mt-Nd1 Atf5 Col8a2 Ppp1r14b BC005537 Ptms Trim35 Rps7-ps3 Psmd2 Sumo3 Cmtm4 Plpp3 Ube2d2a
Tmsb10 Mn1 Prkaca Ran Clstn1 Vcp Trim66 mt-Co1 Rtn3 Robo2 Usp22 Cnn3 Cxcl14 Plxnb2 Hnrnpf Dynlt1b GM15662 Atp1a1 Kif5c Fgf13 Rragd Idh1 Fabp7 Tfap2b Tubb2a
Ephb3 Ndrg4 Nrp1 Dstn Rpl4 Cdh11 Eif2s3x Crk Arhgef7 Rab10 Rpl26 Spock1 Psip1 Gfra1 Zfp664 Plxnd1 Gpc1 Rps26 Rpl10-ps3 Phc2 Rps2 Cacna1h Lhfpl2 Sncg Npm1
Atp9a Actb Ppp1r2 Smarca5 Atp6v1b2 Robo1 Cs Clip3 Emx2 Tgfbi Dcn Got2 Islr2 Arhgap35 Ntrk1 Cct5 Sae1 Ssbp3 Krt5 Ebf1 Jup Rpl36a-ps2 Dcx Acsm4 Lamp1
Tpt1-ps3 Arl8a Gja1 Rapgef1 Hcfc1 Sf3b3 Ifitm2 Alcam Enc1 Mapk8ip1 Rbbp4 Ivns1abp Smchd1 Tmsb4x Sparcl1 Adam10 Basp1 Dync1h1 Col4a2 Ncam1 Gm20716 Gm7536 Racgap1 Qdpr Dbn1
Cdv3 Cct2 mt-Atp6 Hmga1 Rack1 Nras Actg1 Rpl28-ps1 Stxbp1 Hnrnpab Dnaja1 Olfm1 Crmp1 Epb41l2 Sulf2 Kpna2 Sipa1l2 Rac1 Pirt Tcf25 Bcr Bag6 Frmd4a Tgfbr1 Dlk1
Thra Stmn1 Gpi1 Smarca4 Dkk2 Nefl Uba1 Mllt11 Arl6ip1 Nefm Cdh2 Reep1 Dpysl5 Hes6 Prph Dync1i2 Col6a1 Raly Marcksl1 Nono Ngfr Elavl3 Eef2 Crabp1 Lasp1
Hic1 Tuba1b Rbfox2 Tex15 Ugt2a1 Ube2s Map4 Actr1a Tubb4b Bcl2l1 Dctn1 Hnrnpu Tpd52 Caprin1 Kdm1a Hspa4 Flna Cct7 Parp1 Cemip2 Zmiz2 Hspa8 Atp5f1a Rab6b Capzb
Cmip Pafah1b1 Nhlh1 Smarcc1 Ppia Col6a2 Rtn4 Homer2 Prdx2 Srebf2 Sbk1 Cadm1 Pkm Gnb1 Ddx3x Slc6a6 Slc25a4 Rps23-ps1 Aco2 Cand1 Lrrc59 Syt11 Marcks Cfl1 Rps12
Sptbn1 Adam11 Zmiz1 Prpf8 Celf2 Kdm5c Mprip Trp53i11 Hspa12a Txnrd1 Acta2 Eif5a Igf2bp2 Jak1 Trim28 Ppp1ca Wnt5a Stmn2 Thbs2 Tkt Kdm5b Rpl10a-ps1 Mcf2l Hmgcs1 Pcbp1
Baz1a Scn9a Thbs1 Gsk3a Gm12918 Gm29216 mt-Nd4 Spin1 Hdac2 Tubb5 Nes Kif1a Rps6-ps4 Nid1 Myt1l Rps27a-ps3 Coro1c Cebpg Fkbp1a Fbln1 Hspd1 Epb41l3 Ubc Ddb1 Fdps
Reep5 Ucp2 Map6 Kif5a Ywhae Ppp2ca Gap43 Palm Nsg2 Gsk3b Cadm3 Prkar1a Gng2 Crabp2 Ipo5 Enah Rab6a Bcl7a Fam53c Cntn2 Ccnd1 Dpysl3 Actc1 Pde2a Ebf2
Hsp90ab1 Cct4 Map1lc3b Pacs2 Atp5f1b Sox11 Eif3f Gm9843 Hnrnpa1 Prex1 Rpl7 Pgam1 Rtn1 mt-Co2 Pea15a Ywhab Fscn1 Cacnb3 Pcbp2 Klc1 Chtf8 Aldh1a2 Col4a1 Acly Arhgdia
Midn Stmn3 Ece1 Ttll7 Ubb mt-Nd6 Rpl7a Tle3 Stip1 Vim Tyro3 Il6st Ywhah Skp1 Map1b Tubb3 Col26a1 Hdgf Rps11 Gnao1 Fyn Atp2a2 Zeb2 Ywhaz Lhx2
Mapt Rps13-ps2 Kidins220 Rims3 Rbm15b Lum Akap12 Adgrl2 Hmga2 Tuba1a Rpl23a Tubb4a Celf3 Igfbp4 Ell3 Chd4 Akr1a1 Prrc2b Cd164 Nisch Casp3 Gtf2i Kctd12 Ap2m1 Thsd7b
Lima1 Eif3c Aplp1 Ccp110 Rps5 Lars2 Prkacb Mdh2 Nol4l Zfp644 Dctn2 Flnc Mapk8ip2 Dynll2 Trio mt-Co3 Picalm Msi1 Agap1 Jpt1 Sfrp1 Elavl4 Cplx2 Ppp3ca Ebf3
Cpe Uchl1 Cdk4 Sh3glb1 Ablim1 S1pr3 Nrp2 Cracd Cyfip2 GM20388 Pcbp4 Rangap1 Rpl29 Rcor1 Evl Col5a1 Gnas Arf3 Myh9 Kpnb1 Mapre2 Kif1b Tbx15 Alx4 Gapdh
Gstm1 Calm3 Parva Hdlbp Atxn7l3b Hsp90aa1 Calr Prpf19 Col5a2 Nhlh2 Cotl1 Rpl35rt Snn Ank3 Ywhaq Anxa2 Ctnnb1 Tubb2b Pgk1 Calm2 Ap2b1 Spock2 Cdc42 Actr1b Sptan1
Rprm Cxcl12 Eif4g2 Hip1 Gm6863 Eml1 Gdi1 Sertad4 Ldhb Eno1 5031439G07Rik Lrrn1 Fstl5 Rap1gap2 Kifap3 Ccni Ckb Rufy3 Eif4a1 Fasn Ctnna1

Down-regulated or lower (498):
Zfta, Abcc5, AC152063, Acan, Acin1, Adamts10, Adamts17, Adcy6, Adgra2, Aff4, Aif1l, Akap8, Alas2, Amotl1, Antxr1, App, Aqp1, Arfgap1, Arglu1, Arhgef1, Arhgef25, Arhgef40, Arl4c, Arl5b, Armcx4,
Asb4, Ash1l, Aspn, Atf7, Atrx, Axin2, Barx1, Bgn, Bmp1, Bmp5, Bnc2, Boc, Bpnt2, Btf3, C1qtnf3, Ca3, CAAA01147332, Cacna1g, Calu, Capn6, Cbx5, Cbx6, Ccnl2, Cd63, Cdk6,
Cdkn1c, Chadl, Chd9, Chrdl1, Chst11, Cirbp, Ckap4, Clasrp, Clk1, Clu, Cnmd, Col11a1, Col11a2, Col12a1, Col16a1, Col1a1, Col1a2, Col23a1, Col27a1, Col2a1, Col6a3, Col8a1, Col9a1, Col9a2, Col9a3,
Creb3l2, Crebzf, Crtap, Cspg4, Csrp2, Cthrc1, Cytl1, Nopchap1, D630003M21Rik, Dab2, Dact1, Dcp2, Ddi2, Ddr2, Ddx17, Ddx3y, Ddx6, Dek, Dkk3, Dlg2, Dlx1, Dlx2, Dnm1, Dzip3, Eef1b2,
Ehf, Eid1, Eif2s3y, Eif4a2, Eln, Elovl6, Emp1, Enpep, Epha4, Epha7, Epyc, Erf, Erg, Etnk1, Ets2, Ewsr1, Eya1, Eya4, Fam114a1, Fam20b, Fat1, Fat4, Fbln2, Fbln5, Fbn1,
Fbn2, Fgfr2, Fgfr3, Fkbp10, Fkbp9, Fn1, Fndc3b, Foxa1, Foxc2, Foxf2, Fras1, Frem1, Frzb, Fstl1, Fth1, Ftl1, Fus, Fzd1, Fzd2, Fzd7, Fzd9, Gale, Galnt1, Galnt2, Gas2,
Gfpt1, Gfpt2, Gigyf1, Glg1, Gls, Gm10052, Gm10123, Gm21092, Zbed6, Gm7336, Gm8113, Gpc3, Gpc6, Gpx1, Gria3, Gsc, Gxylt1, Hapln1, Has2, Hba-a1, Hba-a2, Hba-x, Hbb-bs, Hbb-bt, Hbb-y,
Hmcn1, Hmgb1, Hmgb2, Hnrnpa2b1, Hnrnpa3, Hnrnpd, Hnrnpdl, Hnrnph1, Hook3, Hoxa2, Hsp90b1, Hspg2, Htra1, Huwe1, Ibsp, Id1, Id2, Igf2, Igfbp2, Igfbp5, Il11ra1, Ints6l, Irx3, Itga10, Itgb1,
Itm2a, Kank1, Kcnj2, Kdelr2, Kdm5d, Kif26b, Kmt2a, Krt15, Lama5, Lamb2, Leng8, Lgi2, Lgr5, Lhx6, Lman1, Lmo4, Lnpep, Lox, Loxl3, Lpar1, Lpp, Lrp1, Lrp5, Lrp6, Ltbp3,
Ltbp4, Luc7l2, Luc7l3, Mab21l2, Mafb, Maged2, Marf1, Marveld1, Matn1, Matn3, Matn4, Mbnl1, Mbnl2, Mbtps1, Mdk, Mdm4, Mecom, Meis1, Meis2, Meltf, Mfap2, Mga, Mia, Mlec, Mme,
Mmp14, Mmp16, Mmp2, Mmp9, Morf4l2, Mpped2, Mrc2, Mrfap1, mt-Cytb, mt-Nd3, Nbl1, Ndn, Net1, Nfat5, Nfatc4, Nfia, Nfic, Nfix, Nktr, Nme2, Nmral1, Nnat, Noct, Nrep, Oat,
Obsl1, Oc90, Ogt, Olfm5, Otog, Otor, Oxct1, P3h3, P3h4, P4ha1, P4ha2, P4ha3, P4hb, Pabpc1, Pabpc4, Pabpn1, Papss1, Pax9, Pbx1, Pbx3, Pcdh18, Pcsk5, Pdgfra, Pdia6, Peg10,
Peg3, Penk, Phldb1, Phox2b, Pkd2, Pkdcc, Pkp4, Plagl1, Plod1, Plod2, Plod3, Pnisr, Pnn, Postn, Pou3f4, Ppfibp1, Ppib, Ppp1r3b, Ppp1r9a, Ppp4r1l-ps, Prdm16, Prpf38b, Prrc2c, Prrx1, Psat1,
Ptch1, Ptma, Ptn, Ptpn14, Ptpru, Rab11fip4, Ranbp2, Rarg, Rbm25, Rbm39, Rbm5, Rcn1, Rcn2, Rcn3, Rflna, Rpl10, Rpl10a, Rpl11, Rpl13, Rpl13a, Rpl15, Rpl17, Rpl22l1, Rpl23, Rpl27-ps3,
Rpl27a, Rpl28, Rpl30, Rpl31-ps8, Rpl35, Rpl35a, Rpl36, Rpl36a, Rpl37, Rpl39, Rpl41, Rplp0, Rplp1, Rplp2, Rps10, Rps12-ps3, Rps13, Rps14, Rps15, Rps15a, Rps16, Rps17, Rps21, Rps23, Rps24,
Rps27a, Rps28, Rps3, Rps3a1, Rps6, Rps7, Rpsa, Rrbp1, Rsrc2, Rsrp1, Safb2, Satb2, Scai, Scarf2, Scd2, Scube1, Scube3, Sdc1, Sdk2, Sema3c, Sema3d, Serbp1, Serf2, Serpinh1, Sf3b1,
Sfrp2, Sh3pxd2a, Shank1, Shc1, Sim2, Sipa1l1, Six1, Six4, Slc1a3, Slc25a36, Slc26a2, Slc30a4, Slc38a6, Slc44a1, Slc44a2, Slc4a1, Slc4a3, Slit2, Smarca2, Smo, Sned1, Snrnp70, Sobp, Son, Sorbs2,
Sox4, Sox5, Sox6, Sox9, Spaca6, Sparc, Srcap, Srek1, Srrm1, Srrm2, Srsf11, Srsf5, Srsf6, Srsf7, Ssr1, Stk26, Stk32b, Sulf1, Susd5, Synpo, Tab2, Taok2, Tbx1, Tbx18, Tceal9,
Tcf12, Tead2, Tecta, Tenm3, Tent5a, Tent5c, Tgfb3, Thoc2, Thsd4, Tia1, Tial1, Tle2, Tmed9, Tmem132c, Tnfaip8, Tnrc18, Tnrc6a, Tnrc6b, Tns2, Tpt1, Trpm5, Trpm7, Trpv4, Tsc22d1, Ttc14,
Twist1, Twsg1, Txndc5, Ugdh, Unc5c, Unc5d, Uty, Vasn, Vcan, Wfikkn2, Wnk1, Wsb1, Wwp2, Ypel2, Zfhx4, Zfp266, Zfp521, Zfp703, Zfp704, Zic1, Zim1, Zfp292, Zpld1

Study: GSE45568
